# CPC005 VCAP 24H-hydrocortisone acetate-10.0

Organism: Homo sapiens
Source: Enrichr library LINCS L1000 Chem Pert
Set type: genes differentially expressed after treatment with a drug or compound
Resource: https://clue.io/

Up-regulated or higher (56):
- AAGAB (alpha and gamma adaptin binding protein)
- ABCA1 (ATP binding cassette subfamily A member 1)
- AP2S1 (adaptor related protein complex 2 subunit sigma 1)
- APOF (apolipoprotein F)
- ARHGAP19 (Rho GTPase activating protein 19)
- ARHGAP22 (Rho GTPase activating protein 22)
- ASB4 (ankyrin repeat and SOCS box containing 4)
- ASPN (asporin)
- ATP6V0C (ATPase H+ transporting V0 subunit c)
- BEST2 (bestrophin 2)
- BRF2 (BRF2 general transcription factor IIIB subunit)
- CBLB (Cbl proto-oncogene B)
- CCDC144A (coiled-coil domain containing 144A)
- CREBBP (CREB binding lysine acetyltransferase)
- DUSP7 (dual specificity phosphatase 7)
- EPS8 (EGFR pathway substrate 8, signaling adaptor)
- FKBP1A (FKBP prolyl isomerase 1A)
- HAVCR1 (hepatitis A virus cellular receptor 1)
- HSPA13 (heat shock protein family A (Hsp70) member 13)
- HTR3A (5-hydroxytryptamine receptor 3A)
- IER3 (immediate early response 3)
- IL16 (interleukin 16)
- KAT7 (lysine acetyltransferase 7)
- KAZN (kazrin, periplakin interacting protein)
- KCNK7 (potassium two pore domain channel subfamily K member 7)
- KHDRBS3 (KH RNA binding domain containing, signal transduction associated 3)
- LOC100499177
- MBNL1 (muscleblind like splicing regulator 1)
- MDN1 (midasin AAA ATPase 1)
- MVB12B (multivesicular body subunit 12B)
- NPBWR2 (neuropeptides B and W receptor 2)
- NPEPL1 (aminopeptidase like 1)
- NPRL3 (NPR3 like, GATOR1 complex subunit)
- NRXN2 (neurexin 2)
- NUBP2 (NUBP iron-sulfur cluster assembly factor 2, cytosolic)
- OGFOD1 (2-oxoglutarate and iron dependent oxygenase domain containing 1)
- OTOF (otoferlin)
- PMP22 (peripheral myelin protein 22)
- PODXL (podocalyxin like)
- PPP1R14B (protein phosphatase 1 regulatory inhibitor subunit 14B)
- PPP2R5D (protein phosphatase 2 regulatory subunit B'delta)
- PRY (PTPN13 like Y-linked)
- PTMA (prothymosin alpha)
- REEP4 (receptor accessory protein 4)
- SLC29A1 (solute carrier family 29 member 1 (Augustine blood group))
- SLC30A10 (solute carrier family 30 member 10)
- SOD2 (superoxide dismutase 2)
- SOX11 (SRY-box transcription factor 11)
- SPINK2 (serine peptidase inhibitor Kazal type 2)
- SPPL2B (signal peptide peptidase like 2B)
- SQLE (squalene epoxidase)
- TDRD3 (tudor domain containing 3)
- THAP9 (THAP domain containing 9)
- TLE6 (TLE family member 6, subcortical maternal complex member)
- XK (X-linked Kx blood group antigen, Kell and VPS13A binding protein)
- ZNF646 (zinc finger protein 646)

Down-regulated or lower (22):
- BMP2K (BMP2 inducible kinase)
- LILRB3 (leukocyte immunoglobulin like receptor B3)
- APRT (adenine phosphoribosyltransferase)
- OPLAH (5-oxoprolinase, ATP-hydrolysing)
- EXTL1 (exostosin like glycosyltransferase 1)
- CDK16 (cyclin dependent kinase 16)
- ANO3 (anoctamin 3)
- APOC4 (apolipoprotein C4)
- LOXL3 (lysyl oxidase like 3)
- B4GALT7 (beta-1,4-galactosyltransferase 7)
- ABCF3 (ATP binding cassette subfamily F member 3)
- DHRS2 (dehydrogenase/reductase 2)
- COL8A1 (collagen type VIII alpha 1 chain)
- MFNG (MFNG O-fucosylpeptide 3-beta-N-acetylglucosaminyltransferase)
- DPT (dermatopontin)
- ASAP2 (ArfGAP with SH3 domain, ankyrin repeat and PH domain 2)
- YJU2 (YJU2 splicing factor homolog)
- ATP2B3 (ATPase plasma membrane Ca2+ transporting 3)
- ASGR2 (asialoglycoprotein receptor 2)
- FAM120A (family with sequence similarity 120 member A)
- BCAT1 (branched chain amino acid transaminase 1)
- NMT1 (N-myristoyltransferase 1)
